Organism: Homo sapiens
Source: Enrichr library RNAseq Automatic GEO Signatures Human
Set type: genes differentially expressed between conditions of a GEO RNA-seq study

Up-regulated or higher (250):
ZNF702P, SMC6, WWC3, GLRB, SAV1, PPP2R5A, PRKCI, XXBAC-BPG246D15.9, PROS1, CCDC190, PRKCE, IL1RAPL1, FLNB, MMP1, FMNL2, CAPN1, HEATR5B, KDM1B, NECTIN3, APBA2, DNAAF9, RBM14-RBM4, CENPA, OGT, ADGRG6,
IDE, AKAP17A, ANKRD27, TNFAIP1, ATP11C, TMSB4X, RHEB, EDN1, KLF6, TTC7A, IGBP1, UGCG, ANXA3, MSN, ATP8B1, MYC, SNX9, MFHAS1, GPR176, NADK2, CASK, PYGL, ALCAM, ENC1, PGM3,
TPM1, KCMF1, TNFSF10, LRP11, HSPH1, CH17-472G23.4, ETFA, STS, TGFB2, GOLPH3, HADHB, LAMB3, ATP11B, SPRY2, CPA4, MPDZ, ANXA6, COL8A1, CDK16, TXNIP, WWC1, NRIP1, MRPL13, CCDC88C, TM2D2,
LPGAT1, CLIC1, MYO1E, PHLPP2, CTPS2, SLC25A24, EFEMP1, SEMA3D, PLCB4, EPHX4, MAP3K1, ARPC1A, NRAS, PSMB8, GLB1, DPM3, LOC102723475, ALDH1A3, ARG2, DCAF4, ITGBL1, NEK7, GLUL, H2BC1, NMT2,
PLK2, DNAJC6, EIF2S3, UXT, CTD-2287O16.1, IPMK, PMP22, CD163L1, KDM6A, GPCPD1, TMEM123, SMS, BLZF1, EOGT, PTPRA, GOLGA8B, RGS4, CRIM1, RP11-977G19.10, CLDN12, HDAC6, AKAP12, IDH2, NRBP1, KYAT3,
MTCL1, FST, RP11-1212A22.4, USP9X, STRN, USP43, MSL3, JAK1, RPL22L1, ALS2CL, RAB9A, TMEM47, JARID2, HLA-B, AFF3, LIMA1, TMEM50B, HACD3, TUBB2A, ATPSCKMT, SEMA3E, PDIA6, PMF1-BGLAP, MAGEF1, EID1,
C12orf75, TARS1, TRAK2, ADAM17, EVI2A, CACYBPP2, SRP9P1, GNAI1, MRPL33, IL24, ERCC6, RHOC, FNBP1L, HOXB9, SOCS2, WDR47, CALD1, TAGLN, SNAI2, SFXN3, TBC1D23, GNB4, MED14, MTCH1, ARL6IP4,
SEC61G, TMSB10, RGPD6, OAT, ADAMTS16, SIKE1, C2CD2, ALDH9A1, LRIG1, CDH4, HABP4, LOXL4, XAGE1B, ARMCX1, TXLNG, MBOAT2, PEBP1, NEDD1, DUSP3, NAE1, C19orf12, PAWR, C5orf15, DSP, STRADB,
SGPL1, PAPSS2, PREB, RRAGB, ECSCR, CDYL, IMPDH1, ZBTB10, HADHA, LRRC1, PDE1C, ZNF41, ADAMTS6, YPEL5, CCDC93, PRPS2, RNF8, SRGN, AP1S1, XAGE1A, CLIP4, ECI2, ANXA1, KLHDC3, OAF,
SMCHD1, SLC25A13, RTCA, SOWAHC, CTC-487M23.8, DDX53, URI1, PJA1, OPTN, SYAP1, CD164, C6orf120, PHLDB2, KLHDC2, MYH10, SELENOS, WDR45, RPL23, GULP1, OFD1, BDNF, ADAMTS12, USP28, EIF4EBP1, NLK

Down-regulated or lower (250):
AARD ABCG2 AC004813.1 AC006026.1 AC026248.1 AEBP2 AGGF1P2 AGO3 AHRR AIMP1P1 AK5 AL023875.1 ALAD ALDH3A1 ALDH3A2 ALDOB ALX4 ANGPTL4 ANKMY1 ANKRD30BP2 ANO1 AOPEP AP1S3 APOLD1 AR
ARHGAP24 ARID1A ARL2-SNX15 ARSB ATF7 ATG10 ATN1 BICRA C10orf67 CACNA1D CADM1 CASP2 CCR7 CD300LD CD37 CD96 CDH11 CDK11A CDO1 CHAMP1 CHRM3 CLCN6 CNKSR2 CNNM2 CNTNAP3B
COL7A1 CPAMD8 CRACR2A CRYBG1 CTD-3006G17.2 CYB561A3 CYP27B1 DBP DDX43 DNAL1 DPYSL5 DRC8 DRP2 E2F2 E2F3P2 EIF4A2P4 ENPP1 ENTPD3 EP400P1 EPHX1 ERBB3 ETFBKMT EYA3 F2RL3 FCGR2A
FGF23 FKBP11 FOXJ2 FOXRED2 G6PD GBP1P1 GDF11 GGT5 GLB1L2 GMEB1 GOLGA6D GPM6A GPR153 GPR157 GPRC5C GSTT2 GZMA H3C10 H4C16 HIVEP3 HMGN5 HPSE HTR1F IBA57 ID1
ID3 IFIT1P1 IFITM10 IFTAP IQGAP2 ITFG2 JAG1 KCNJ2 KCNJ3 KLHL27 KYNUP1 LAPTM5 LGR5 LMO3 LPAR4 LPL LPXN LRRC69 LRRN1 LRRTM2 MAGED4 MAP2 MBNL1 MEF2C MGST1
MIDEAS MMP16 MPV17L MRNIP MT-ND1 MT-ND4 MT-ND5 MTCYBP18 MTND5P6 MUC5AC MYO1H MYT1 NAF1 NALCN NCALD NDUFA9 NEUROD1 NINJ2 NOX5 NPIPB4 NTF3 OAZ2 OR11H12 OR4G1P OTUB2
PAICSP5 PAPPA PCBD2 PER1 PER2 PER3 PHACTR4 PHF12 PHLDA2 PIK3R3 PIPSL PKNOX2 PLCB1 PLD5 PLEKHG4B PLEKHG6 PLLP PLXNA1 POU2F3 PPL PRR12 PRRG3 PRRX1 RAMACL RGS5
RIMBP3C RNFT2 RP1-131F15.2 RP11-124L9.2 RP11-181C21.4 RP11-217O12.1 RP11-249L12.1 RP11-381O7.3 RP11-872D17.8 RP11-91P24.1 RPLP0P2 RPS6KA6 S100A2 SACK1A SAXO6 SCAND3 SCNN1A SEMA6A SESN3 SETBP1 SHANK2 SHISAL1 SHOX SIK3 SLC25A35
SLC35E3 SLC9A1 SLC9B2 SNTB1 SOX11 SOX6 SPATA6 SPDYE16 SPDYE2 SPSB1 SSPN STX1A SUOX SYNE3 SZT2 TAS2R13 TBXAS1 TCEA3 TCF7L2 TENT5C TLR3 TMC7 TMEM106B TMEM163 TMEM198B
TNFAIP8 TNPO1P3 TNS4 TPH1 TRIM66 TSC22D1 TSPAN10 TTC5 TTLL3 UPF3B UPK3BL1 WNT2B WNT7B WNT9B XPNPEP3 XRRA1 ZC3H11B ZFYVE28 ZNF17 ZNF26 ZNF585B ZNF704 ZNF814 ZNF883 ZYG11A

Set: Mbnl1-Dependent Modulation Mda-Mb-231 Breast GSE76487 1
Study: GSE76487
